# SC-9

Organism: Homo sapiens
Source: Enrichr library LINCS L1000 Chem Pert Consensus Sigs
Set type: genes differentially expressed after treatment with a drug or compound
Resource: https://maayanlab.cloud/sigcom-lincs/#/Download

Up-regulated or higher (243):
ACAT1, ADGRA2, ADGRF5, ADGRL2, ADGRL4, ADH1C, AHSG, ALB, ANK2, AOC1, APOA2, APOH, ARMCX1, ARMCX2, ASCL1, ASPN, ATIC, ATP5MG, BAD, BOP1, BUB3, BZW1, C7, CAPN6, CARD10,
CAVIN3, CCL19, CCN2, CCND1, CD200, CD93, CDH1, CDH2, CDK6, CEACAM1, CEACAM5, CERK, CES1, CHD4, CHMP4A, CNN1, CNOT9, COL21A1, COL3A1, COL6A3, CORO1A, COX6C, CP, CPVL, CRIP1,
CSRP1, CTSG, CTSH, CX3CR1, CXCL12, CXCL9, CYC1, DAAM1, DCHS1, DDX10, DDX42, DIPK1A, DKK1, DUSP7, EDNRA, EEF1D, EFNB2, EGR3, EIF3A, EMX2, EPHX2, ERG, ESR1, FAM171A1, FBXL12,
FGL1, FILIP1L, FKBP10, FLRT3, FRZB, FSCN1, FXYD6, G0S2, GABRP, GALNT6, GIMAP6, GLI2, GNAS, GOLIM4, GPC3, GPX7, GREB1, GULP1, HAS2, HAT1, HEY1, HMGN3, HNMT, HNRNPD, HOMER1,
ICAM2, IL17RB, IL33, IMPDH2, INAVA, IRAK1, ISLR, ITGA6, JAG1, KIF14, KIT, KRAS, LAMB3, LAMC2, LGR5, LRIG1, LRRC17, LUM, LYPLA1, LYZ, MAGEA3, MAOB, MARCKS, MAST4, MATN2,
MDK, MECOM, METTL5, MFAP2, MGLL, MIS18A, MNAT1, MRPL15, MRPS2, MSMB, MTDH, MUC16, MYH11, NAA15, NAV2, NBN, NCOR2, NDNF, NFIB, NGRN, NID1, NME4, NOLC1, NR2F1, OAT,
OGN, OLFM1, OLFML3, OXA1L, OXTR, PAEP, PAH, PAK1IP1, PALMD, PBLD, PCOLCE, PDGFRA, PDZRN3, PEG3, PLA1A, PLAC8, PLAT, PLEC, PLN, PLSCR3, PNMA1, PNN, PODXL, POGLUT1, POSTN,
PPIF, PPP1R14B, PPRC1, PRKCA, PRR7, PTDSS1, PUF60, RDX, RGS1, ROBO1, RPL36AL, RPS4Y1, RRP12, SAMSN1, SCGB2A1, SDC2, SELE, SEMA4C, SETBP1, SFPQ, SHLD2, SIX1, SLC2A4RG, SLC37A4, SLC39A4,
SLC6A15, SLIT2, SMTN, SNAI2, SNRPE, SNX7, SOX11, SOX9, SPHK1, SRC, SRPX, SRSF6, SRSF7, ST3GAL6, TACSTD2, TEK, TESC, TFPI2, TGFB1I1, TGFBI, THBD, THBS1, TIMM9, TIMP3, TMEM176A,
TMPRSS3, TOP1, TOR1A, TOX3, TRIM44, TSPAN8, TSPYL5, TYRP1, U2SURP, UBE2E3, UQCRB, UQCRH, VDAC2, WDR12, WDR6, ZDHHC6, ZNF423, ZW10

Down-regulated or lower (243):
ABHD4, ABI1, ACACA, ACSL1, ACTB, ADM, AFF1, AHCYL1, ANGPTL4, AR, ATP6V0E2, ATP6V1D, ATP8A1, BAALC, BANK1, BIK, BLNK, BPGM, BSG, C1R, C3, CA11, CALCOCO2, CAMK2N1, CAPNS1,
CARHSP1, CCDC86, CD164, CD58, CD72, CD9, CD99, CDKN1A, CDKN1C, CERS2, CFB, CFD, CHI3L1, CHI3L2, CHPT1, CITED2, CLCN3, CLDND1, CLEC2B, CLIP1, CLU, CNDP2, CNPY3, COG5, COL6A2,
COXFA4L2, CPE, CRABP2, CRYAB, CTSB, CXADR, CXCL8, CYB5A, CYB5B, CYP1A1, DBI, DDIT4, DEFB4A, DHRS3, DNAJA3, DNAJB9, DNAJC6, DOCK3, DST, DSTN, DUSP14, EEF1A2, EFNA1, EIF4G1, EMP1,
ERMP1, FABP7, FAIM2, FBXL5, G6PD, GABARAPL1, GABARAPL2, GALNT12, GALNT14, GAP43, GBP2, GFAP, GLRX, GLUL, GPATCH8, GPR37, GPX3, HHEX, HILPDA, HLA-B, HLA-C, HOPX, HS2ST1, HSPA2, HSPB8,
IFI35, IFITM1, IGFBP6, IL13RA1, IL32, IL6, INSIG1, IPO13, IRS2, KANK1, KAT2B, KCNJ2, KCNK3, KLK11, KRT13, KRT18, KRT20, LIMA1, LYST, MAOA, MAP3K5, MAP3K8, MAP7, MCUB, ME2,
MICB, MID1IP1, MMD, MSMO1, MT3, MYBL1, MYOF, NAGK, NAMPT, NBL1, NDFIP1, NDRG4, NELL2, NRN1, NTRK2, NUPR1, OLR1, OPN3, OSER1, P4HTM, PAK1, PARP12, PAX6, PCSK1, PDZK1IP1,
PEA15, PFKFB3, PFKL, PHACTR2, PHLPP1, PILRB, PISD, PLA2G2A, PLAAT4, PLBD1, PLK2, PLS3, PPM1B, PRDX1, PRKACB, PRKCZ, PRUNE2, PSMB3, PSMB9, PSMD10, PTGER4, QDPR, QPCT, RAB11FIP1, RAB5B,
RADX, RARRES1, RETREG1, RGS2, RHOB, RNF128, RNF167, S100A8, S100A9, SAP30, SAT1, SECISBP2L, SEL1L3, SELENOT, SERPINE2, SERPING1, SGK1, SLC1A1, SLC1A3, SLC22A17, SLC2A3, SLC2A5, SLC31A2, SLC34A2, SLC38A1,
SLPI, SNAP25, SNX10, SOD2, SPINK2, SPOCK1, ST3GAL5, STK38, STX7, STXBP3, SYNE2, SYNGR3, TBX3, TCL1A, TFAP2A, TGIF1, TMEM123, TMT1A, TNFSF10, TOB1, TPD52L1, TPK1, TRH, TRIM16, TSC22D1,
TSPAN13, TXNIP, UBB, UBE2L6, UBE2M, VAMP8, VSNL1, WASF1, WASHC4, YIPF3, YIPF6, ZBTB16, ZHX2, ZKSCAN1, ZMAT3, ZNF468, ZNF586, ZNHIT3
